MGS1469 Murine skel muscle 30mpkg prednisolone v WT E-MTAB-1765
Mus musculus, Enrichr library SysMyo Muscle Gene Sets

Study: E-MTAB-1765
Set type: genes differentially expressed in disease samples or models against controls
Resource: http://sys-myo.rhcloud.com/

Up-regulated or higher (109):
- 2310001H17Rik (RIKEN cDNA 2310001H17 gene)
- 2310030G06Rik (RIKEN cDNA 2310030G06 gene)
- 2810021J22Rik (RIKEN cDNA 2810021J22 gene)
- 2810408I11Rik (RIKEN cDNA 2810408I11 gene)
- 6230400D17Rik (RIKEN cDNA 6230400D17 gene)
- A630052C17Rik (RIKEN cDNA A630052C17 gene)
- Abcb1b (ATP-binding cassette, sub-family B member 1B)
- Abcc1 (ATP-binding cassette, sub-family C member 1)
- Ahr (aryl-hydrocarbon receptor)
- Akr1a1 (aldo-keto reductase family 1, member A1)
- Aldh1a1 (aldehyde dehydrogenase family 1, subfamily A1)
- Apoh (apolipoprotein H)
- Arhgap20 (Rho GTPase activating protein 20)
- Armcx4 (armadillo repeat containing, X-linked 4)
- Art5 (ADP-ribosyltransferase 5)
- Atf7ip (activating transcription factor 7 interacting protein)
- Bbs10 (Bardet-Biedl syndrome 10)
- Bex1 (brain expressed X-linked 1)
- Bmpr1a (bone morphogenetic protein receptor, type 1A)
- Cavin4 (caveolae associated 4)
- Cbfb (core binding factor beta)
- Ccdc50 (coiled-coil domain containing 50)
- Cdkal1 (CDK5 regulatory subunit associated protein 1-like 1)
- Cdkn1b (cyclin dependent kinase inhibitor 1B)
- Clec2d (C-type lectin domain family 2, member d)
- Crip1 (cysteine-rich protein 1)
- Ctnnbl1 (catenin, beta like 1)
- D8Ertd738e (DNA segment, Chr 8, ERATO Doi 738, expressed)
- Dleu2 (deleted in lymphocytic leukemia, 2)
- Dusp14 (dual specificity phosphatase 14)
- Dusp26 (dual specificity phosphatase 26)
- Eny2 (ENY2 transcription and export complex 2 subunit)
- Etf1 (eukaryotic translation termination factor 1)
- Fam111a (family with sequence similarity 111, member A)
- Fgf20 (fibroblast growth factor 20)
- Gdnf (glial cell line derived neurotrophic factor)
- Gnmt (glycine N-methyltransferase)
- Gusb (glucuronidase, beta)
- H3f3b (H3.3 histone B)
- Hamp2 (hepcidin antimicrobial peptide 2)
- Irs1 (insulin receptor substrate 1)
- Jade1 (jade family PHD finger 1)
- Klk1b26 (kallikrein 1-related petidase b26)
- Lamp2 (lysosomal-associated membrane protein 2)
- Lcn2 (lipocalin 2)
- Lig1 (ligase I, DNA, ATP-dependent)
- Lmbr1 (limb region 1)
- Lrba (LPS-responsive beige-like anchor)
- Lrg1 (leucine-rich alpha-2-glycoprotein 1)
- Lyar (Ly1 antibody reactive clone)
- Mcam (melanoma cell adhesion molecule)
- Mllt3 (myeloid/lymphoid or mixed-lineage leukemia; translocated to, 3)
- Mttp (microsomal triglyceride transfer protein)
- Mxi1 (MAX interactor 1, dimerization protein)
- Myo10 (myosin X)
- Myo5a (myosin VA)
- Nabp1 (nucleic acid binding protein 1)
- Nfatc1 (nuclear factor of activated T cells, cytoplasmic, calcineurin dependent 1)
- Nrip1 (nuclear receptor interacting protein 1)
- Oard1 (O-acyl-ADP-ribose deacylase 1)
- Orm1 (orosomucoid 1)
- Orm3 (orosomucoid 3)
- Osbpl3 (oxysterol binding protein-like 3)
- Pdcd4 (programmed cell death 4)
- Pgpep1l (pyroglutamyl-peptidase I-like)
- Phf7 (PHD finger protein 7)
- Pim1 (Pim1, proto-oncogene, serine/threonine kinase)
- Plet1os (placenta expressed transcript 1, opposite strand)
- Pnmt (phenylethanolamine-N-methyltransferase)
- Pnrc2 (proline-rich nuclear receptor coactivator 2)
- Polr1has (RNA polymerase I subunit H, antisense)
- Ppp1r1a (protein phosphatase 1, regulatory inhibitor subunit 1A)
- Prex1 (phosphatidylinositol-3,4,5-trisphosphate-dependent Rac exchange factor 1)
- Prrx1 (paired related homeobox 1)
- Pxmp2 (peroxisomal membrane protein 2)
- Pxylp1 (2-phosphoxylose phosphatase 1)
- Rarb (retinoic acid receptor, beta)
- Rfx5 (regulatory factor X, 5 (influences HLA class II expression))
- Rhpn2 (rhophilin, Rho GTPase binding protein 2)
- Rnmt (RNA (guanine-7-) methyltransferase)
- Rorc (RAR-related orphan receptor gamma)
- Scn3b (sodium channel, voltage-gated, type III, beta)
- Scx (scleraxis scleraxis bHLH transcription factor)
- Serpinb6a (serine (or cysteine) peptidase inhibitor, clade B, member 6a)
- Slc2a3 (solute carrier family 2 (facilitated glucose transporter), member 3)
- Slc30a1 (solute carrier family 30 (zinc transporter), member 1)
- Slc8a3 (solute carrier family 8 (sodium/calcium exchanger), member 3)
- Sln (sarcolipin)
- Smyd4 (SET and MYND domain containing 4)
- Snrnp200 (small nuclear ribonucleoprotein 200 (U5))
- Sox6 (SRY (sex determining region Y)-box 6)
- Spata6l (spermatogenesis associated 6 like)
- Stt3b (STT3, subunit of the oligosaccharyltransferase complex, homolog B (S. cerevisiae))
- Tceal1 (transcription elongation factor A (SII)-like 1)
- Tm4sf1 (transmembrane 4 superfamily member 1)
- Tmem100 (transmembrane protein 100)
- Tmem127 (transmembrane protein 127)
- Tmem38b (transmembrane protein 38B)
- Tnfaip3 (tumor necrosis factor, alpha-induced protein 3)
- Tnfrsf19 (tumor necrosis factor receptor superfamily, member 19)
- Tnnt2 (troponin T2, cardiac)
- Tnrc6a (trinucleotide repeat containing 6a)
- Tpx2 (TPX2, microtubule-associated)
- Traf3ip2 (TRAF3 interacting protein 2)
- Tubb5 (tubulin, beta 5 class I)
- Uba2 (ubiquitin-like modifier activating enzyme 2)
- Xpo1 (exportin 1)
- Yaf2 (YY1 associated factor 2)
- Zfp719 (zinc finger protein 719)
